Gene list: CRCGN015_HEPG2_48H:K16
Species: Homo sapiens
Database: Harmonizome dataset Carcinogenome Chemical Perturbation Carcinogenicity Signatures
Description: isobutyraldehyde 101.79 um perturbation at 48 h in HEPG2 (Carcinogenome)
Set type: small molecule perturbation
Association: gene-small molecule perturbation associations by differential expression of gene following small molecule perturbation
Measurement: gene expression by L1000 assay

Increased expression (7):
- FAIM (Fas apoptotic inhibitory molecule)
- MNAT1 (MNAT1 component of CDK activating kinase)
- ST3GAL5 (ST3 beta-galactoside alpha-2,3-sialyltransferase 5)
- KIF5C (kinesin family member 5C)
- EAPP (E2F associated phosphoprotein)
- TMEM50A (transmembrane protein 50A)
- ZW10 (zw10 kinetochore protein)

Decreased expression (2):
PUF60 CTNNAL1
